Palmatine (chloride)_LS 180
Homo sapiens, Harmonizome dataset Tahoe Therapeutics Tahoe 100M Perturbation Atlas

Palmatine (chloride) perturbation in LS 180 cell line (Tahoe Therapeutics)

Set type: drug perturbation
Association: gene-drug perturbation associations by differential expression of gene following drug perturbation
Measurement: gene expression by RNA-seq

Increased expression (100):
- SLC12A2 (solute carrier family 12 member 2)
- ATP1B1 (ATPase Na+/K+ transporting subunit beta 1)
- CD55 (CD55 molecule (Cromer blood group))
- MYO1E (myosin IE)
- FAT1 (FAT atypical cadherin 1)
- HSP90AA1 (heat shock protein 90 alpha family class A member 1)
- GMDS (GDP-mannose 4,6-dehydratase)
- PTMA (prothymosin alpha)
- VCL (vinculin)
- EXT1 (exostosin glycosyltransferase 1)
- KLF5 (KLF transcription factor 5)
- TPM4 (tropomyosin 4)
- LMO7 (LIM domain 7)
- PDLIM5 (PDZ and LIM domain 5)
- TPT1 (tumor protein, translationally-controlled 1)
- CEMIP (cell migration inducing hyaluronidase 1)
- KRT18 (keratin 18)
- MACF1 (microtubule actin crosslinking factor 1)
- HSP90B1 (heat shock protein 90 beta family member 1)
- GPHN (gephyrin)
- CRIM1 (cysteine rich transmembrane BMP regulator 1)
- TPM1 (tropomyosin 1)
- ITPR2 (inositol 1,4,5-trisphosphate receptor type 2)
- MUC13 (mucin 13, cell surface associated)
- ATP2B1 (ATPase plasma membrane Ca2+ transporting 1)
- CD44 (CD44 molecule (IN blood group))
- TNFRSF21 (TNF receptor superfamily member 21)
- SPTBN1 (spectrin beta, non-erythrocytic 1)
- ITGA2 (integrin subunit alpha 2)
- CTBP2 (C-terminal binding protein 2)
- ZC3HAV1 (zinc finger CCCH-type containing, antiviral 1)
- BZW1 (basic leucine zipper and W2 domains 1)
- FHL2 (four and a half LIM domains 2)
- HSPD1 (heat shock protein family D (Hsp60) member 1)
- SLC7A11 (solute carrier family 7 member 11)
- FOS (Fos proto-oncogene, AP-1 transcription factor subunit)
- LGR5 (leucine rich repeat containing G protein-coupled receptor 5)
- RIGI (RNA sensor RIG-I)
- CANX (calnexin)
- TUFT1 (tuftelin 1)
- EREG (epiregulin)
- RPLP0 (ribosomal protein lateral stalk subunit P0)
- LPP (LIM domain containing preferred translocation partner in lipoma)
- PTPRG (protein tyrosine phosphatase receptor type G)
- PRKDC (protein kinase, DNA-activated, catalytic subunit)
- SOX9 (SRY-box transcription factor 9)
- ITGA6 (integrin subunit alpha 6)
- NFAT5 (nuclear factor of activated T cells 5)
- SLC7A1 (solute carrier family 7 member 1)
- TRIM2 (tripartite motif containing 2)
- RPS8 (ribosomal protein S8)
- AREG (amphiregulin)
- HNRNPA2B1 (heterogeneous nuclear ribonucleoprotein A2/B1)
- TCF7L2 (transcription factor 7 like 2)
- HSPA8 (heat shock protein family A (Hsp70) member 8)
- CUX1 (cut like homeobox 1)
- N4BP2L2 (NEDD4 binding protein 2 like 2)
- LOC102724023 (glutamine amidotransferase class 1 domain containing 3B)
- PALLD (palladin, cytoskeletal associated protein)
- SMYD3 (SET and MYND domain containing 3)
- ST3GAL1 (ST3 beta-galactoside alpha-2,3-sialyltransferase 1)
- IRF2BP2 (interferon regulatory factor 2 binding protein 2)
- ASB4 (ankyrin repeat and SOCS box containing 4)
- NCOA7 (nuclear receptor coactivator 7)
- RPL7 (ribosomal protein L7)
- CALM1 (calmodulin 1)
- ADIPOR2 (adiponectin receptor 2)
- SERBP1 (SERPINE1 mRNA binding protein 1)
- FOXP1 (forkhead box P1)
- EIF4G3 (eukaryotic translation initiation factor 4 gamma 3)
- ANXA2 (annexin A2)
- HSP90AB1 (heat shock protein 90 alpha family class B member 1)
- PKP2 (plakophilin 2)
- NEDD4L (NEDD4 like E3 ubiquitin protein ligase)
- DNAJA1 (DnaJ heat shock protein family (Hsp40) member A1)
- DSTN (destrin, actin depolymerizing factor)
- CEMIP2 (cell migration inducing hyaluronidase 2)
- YWHAZ (tyrosine 3-monooxygenase/tryptophan 5-monooxygenase activation protein zeta)
- CD9 (CD9 molecule)
- TGFBR3 (transforming growth factor beta receptor 3)
- ERRFI1 (ERBB receptor feedback inhibitor 1)
- HNRNPU (heterogeneous nuclear ribonucleoprotein U)
- AFF1 (ALF transcription elongation factor 1)
- PDE10A (phosphodiesterase 10A)
- ECT2 (epithelial cell transforming 2)
- DNAJC1 (DnaJ heat shock protein family (Hsp40) member C1)
- TFF1 (trefoil factor 1)
- DYNC1H1 (dynein cytoplasmic 1 heavy chain 1)
- LRP8 (LDL receptor related protein 8)
- HIVEP2 (HIVEP zinc finger 2)
- CEACAM5 (CEA cell adhesion molecule 5)
- ABR (ABR activator of RhoGEF and GTPase)
- ANTXR2 (ANTXR cell adhesion molecule 2)
- MBNL1 (muscleblind like splicing regulator 1)
- ENO1 (enolase 1)
- SMAD2 (SMAD family member 2)
- TNFSF15 (TNF superfamily member 15)
- FOXO1 (forkhead box O1)
- MAP7 (microtubule associated protein 7)
- SLC20A2 (solute carrier family 20 member 2)

Decreased expression (100):
- NPSR1 (neuropeptide S receptor 1)
- NDRG1 (N-myc downstream regulated 1)
- TMSB10 (thymosin beta 10)
- FLNB (filamin B)
- PRELID2 (PRELI domain containing 2)
- RPS6 (ribosomal protein S6)
- AHNAK (AHNAK nucleoprotein)
- MUC5AC (mucin 5AC, oligomeric mucus/gel-forming)
- NALF1 (NALCN channel auxiliary factor 1)
- SLC35F3 (solute carrier family 35 member F3)
- GOLGA4 (golgin A4)
- CALB1 (calbindin 1)
- GREB1L (GREB1 like retinoic acid receptor coactivator)
- GAPDH (glyceraldehyde-3-phosphate dehydrogenase)
- ITGB4 (integrin subunit beta 4)
- GBE1 (1,4-alpha-glucan branching enzyme 1)
- MAML2 (mastermind like transcriptional coactivator 2)
- RALGPS2 (Ral GEF with PH domain and SH3 binding motif 2)
- LOC112694756 (uncharaterized LOC112694756)
- PKM (pyruvate kinase M1/2)
- ZNF292 (zinc finger protein 292)
- MUC6 (mucin 6, oligomeric mucus/gel-forming (gene/pseudogene))
- DLG1 (discs large MAGUK scaffold protein 1)
- PPP2R2A (protein phosphatase 2 regulatory subunit Balpha)
- MDM2 (MDM2 proto-oncogene)
- RBPJ (recombination signal binding protein for immunoglobulin kappa J region)
- PNISR (PNN interacting serine and arginine rich protein)
- BCKDHB (branched chain keto acid dehydrogenase E1 subunit beta)
- AP3B1 (adaptor related protein complex 3 subunit beta 1)
- FAM13A (family with sequence similarity 13 member A)
- RIN2 (Ras and Rab interactor 2)
- SBF2 (SET binding factor 2)
- PPARG (peroxisome proliferator activated receptor gamma)
- P4HA1 (prolyl 4-hydroxylase subunit alpha 1)
- LRBA (LPS responsive beige-like anchor protein)
- TBC1D22A (TBC1 domain family member 22A)
- MBNL2 (muscleblind like splicing regulator 2)
- KDM4B (lysine demethylase 4B)
- DENND1A (DENN domain containing 1A)
- ARHGAP12 (Rho GTPase activating protein 12)
- PTEN (phosphatase and tensin homolog)
- MBD5 (methyl-CpG binding domain protein 5)
- EEF2 (eukaryotic translation elongation factor 2)
- ONECUT3 (one cut homeobox 3)
- RPL36 (ribosomal protein L36)
- SRRM2 (serine/arginine repetitive matrix 2)
- SLC2A1 (solute carrier family 2 member 1)
- FHIP1A (FHF complex subunit HOOK interacting protein 1A)
- NBEAL1 (neurobeachin like 1)
- KRT8 (keratin 8)
- MCTP2 (multiple C2 and transmembrane domain containing 2)
- RBM39 (RNA binding motif protein 39)
- PHLDA1 (pleckstrin homology like domain family A member 1)
- P4HB (prolyl 4-hydroxylase subunit beta)
- NKTR (natural killer cell triggering receptor)
- PTPRB (protein tyrosine phosphatase receptor type B)
- CCNY (cyclin Y)
- THSD4 (thrombospondin type 1 domain containing 4)
- BAZ2B (bromodomain adjacent to zinc finger domain 2B)
- FNIP1 (folliculin interacting protein 1)
- BCAT1 (branched chain amino acid transaminase 1)
- CLDN7 (claudin 7)
- NBAS (NBAS subunit of NRZ tethering complex)
- MUC5B (mucin 5B, oligomeric mucus/gel-forming)
- ARHGAP32 (Rho GTPase activating protein 32)
- AKAP9 (A-kinase anchoring protein 9)
- RFX7 (regulatory factor X7)
- NCOR2 (nuclear receptor corepressor 2)
- CRADD (CARD and death domain containing adaptor protein)
- RAB6A (RAB6A, member RAS oncogene family)
- SEL1L (SEL1L adaptor subunit of SYVN1 ubiquitin ligase)
- ESYT2 (extended synaptotagmin 2)
- PLEC (plectin)
- FNBP1L (formin binding protein 1 like)
- SLCO1B3-SLCO1B7 (SLCO1B3-SLCO1B7 readthrough)
- ATP8A1 (ATPase phospholipid transporting 8A1)
- AHR (aryl hydrocarbon receptor)
- METTL15 (methyltransferase 15, mitochondrial 12S rRNA N4-cytidine)
- POTEF (POTE ankyrin domain family member F)
- KMT2C (lysine methyltransferase 2C)
- ARHGEF3 (Rho guanine nucleotide exchange factor 3)
- TAS2R14 (taste 2 receptor member 14)
- HMBOX1 (homeobox containing 1)
- MON2 (MON2 regulator of endosome-to-Golgi trafficking)
- STT3B (STT3 oligosaccharyltransferase complex catalytic subunit B)
- CAMK2D (calcium/calmodulin dependent protein kinase II delta)
- CDK19 (cyclin dependent kinase 19)
- UBA6 (ubiquitin like modifier activating enzyme 6)
- GRIN2B (glutamate ionotropic receptor NMDA type subunit 2B)
- MUC17 (mucin 17, cell surface associated)
- OSBPL9 (oxysterol binding protein like 9)
- MAP4 (microtubule associated protein 4)
- ARHGAP6 (Rho GTPase activating protein 6)
- RIC1 (RIC1 partner of RAB6A GEF complex)
- TRAK1 (trafficking kinesin protein 1)
- VEGFA (vascular endothelial growth factor A)
- MT2A (metallothionein 2A)
- KRT19 (keratin 19)
- CASK (calcium/calmodulin dependent serine protein kinase)
- GPR39 (G protein-coupled receptor 39)
